# linc1428 experiment 108

Organism: Mus musculus
Source: LncRNA2Target, expression changes after lncRNA knockdown or overexpression

Genes that go up (6):
- Tspan18 (tetraspanin 18)
- Ttpa (tocopherol (alpha) transfer protein)
- Arhgap18 (Rho GTPase activating protein 18)
- Clcn6 (chloride channel, voltage-sensitive 6)
- Cd59b (CD59b antigen)
- Crabp1 (cellular retinoic acid binding protein I)
